Organism: Homo sapiens
Source: Harmonizome dataset LINCS L1000 CMAP Chemical Perturbation Consensus Signatures
Set type: small molecule perturbation
Association: gene-small molecule associations by differential expression of gene following small molecule perturbation
Measurement: gene expression by L1000 assay

Increased expression (250):
COX11, NDUFA9, IL1B, GTPBP8, PKIG, BBX, METTL22, MUTYH, KIAA0319L, MPG, EIF2D, AURKAIP1, MRPL52, TXN2, FBXL15, ECI1, DSN1, PYROXD1, SURF1, ING4, ABHD18, LDLRAD4, KRAS, RAB31, VSIG10,
UQCR11, AKR7A2, BMP2K, NUBPL, RASGRP2, UQCR10, PIGQ, SPATA7, TUBD1, PTGDR2, NDUFS7, MRPL40, PIN4, MLF2, SLC25A12, C1orf54, CNPPD1, CENPM, NFE2L2, EMC9, SPATS2, PITX2, NUBP2, TRMT2B, OXLD1,
TFB1M, COPS7A, GULP1, SLC35E3, H1-0, C10orf88, NME6, ICAM2, RIN2, BCS1L, PKDREJ, TSNAX, MED27, CREBL2, IQGAP2, CDADC1, SYNJ2BP, ADM, ALPK3, SPATA6, CPLX2, CLCN4, OCEL1, YARS2, MRPS11,
DET1, FIS1, ZNF576, RAB20, MRPL46, EIPR1, CROCCP2, SPSB3, CEP70, PIN1, IGF2BP1, RNFT2, TULP3, TARBP2, PPP2R5E, TMEM51, MYG1, MTF2, DHRS7B, YPEL1, SRRD, COMMD4, LDAF1, INTS11, NME3,
COQ7, MBNL3, NPRL2, TMEM184C, FHIT, GRAMD4, SCAND1, ABHD14A, H1-10, ZNF785, CALML4, ZNF148, TMEM106C, NSL1, LYRM4, LHPP, ABCB1, NDUFAF7, RHOB, MSRB1, SLC25A11, MAGEB2, DNAJC4, ADGRE2, TRAPPC3,
PMFBP1, ORC4, ZNF91, TRADD, VEZT, HHIPL2, RPL23AP7, KLF9, DDO, QTGAL, PAM16, WSB1, CNOT7, KXD1, ATP5MJ, RPH3A, ZW10, CERS4, MT1F, MAP3K20, TZMP1, SMPDL3A, SNRPD2, GLA, STAG3L4,
PIK3IP1, H2BC3, CENPX, SMURF2, POP5, SIGLEC15, TCEAL1, CUL5, XPNPEP3, POP7, LINC00339, ZNF593, IFT46, SLC44A1, FLCN, COG2, BABAM1, PRIM1, ENDOG, SCO2, COX6B1, CLSTN3, DCAF13, PPARGC1A, ECSIT,
TMEM186, ABHD10, BBS10, BBIP1, LILRA2, COA3, C1orf21, CDX2, ABHD17A, PPP1R14D, MRNIP, NTAN1, ZNF234, TTBK2, C8orf44, NR1H3, NSMCE4A, TRMU, MRPL34, TMEM260, CRYGD, NEURL1, RAD51B, ASB8, NR1D2,
REG1B, HINFP, ZC4H2, SNRNP25, LINC02249, UGT2A3, DYNC2LI1, CPNE1, EPN2, ACOT8, VPS13A, FAABTP, LZTR1, ENOX1, CPPED1, SOBP, DNAJB14, COQ9, GPS1, LSM7, METTL1, AGAP2, ZSCAN5A, BFAR, ATOX1,
COX6A1, METTL17, WASHC3, NKIRAS2, PLBD1, STX8, SEPTIN6, CD28, FAM162A, TTC12, ZNF423, ZNF500, UBXN1, FAIM2, TMEM223, HEMK1, SLC25A14, COX7C, CXCL5, IFT38, SLCO1C1, PEX14, CYP2A13, CCDC15, RNF128

Decreased expression (250):
FEZ1, CDK2, DHX9, IQGAP1, SEC14L1, SMARCA5, SNED1, CBX1, ZC3H13, SON, POGK, ASCC3, ANP32E, APLP2, SLPI, CDK5R1, RANBP2, ZNF106, FAM20B, HSP90AB1, TRIM22, METTL13, TNFAIP1, EIF4H, HNRNPU,
MYO10, UBAP2L, HSPA4, PHF10, CASR, HNRNPH3, MIEF1, PIEZO2, ITGA10, MOB1A, RANBP9, ALPP, PEA15, IVNS1ABP, PRAMEF11, TGM5, SH3BP5, CTNNA1, TGOLN2, SERBP1, SYNE3, PTPN14, CLK2, API5, SMARCC1,
JPT2, RAB3D, CAPRIN1, TJP2, YLPM1, PCBP1, GRAMD2B, DUSP14, MUC1, ROCK1, HLA-B, ZNF550, HUWE1, FOLR1, TPR, UBR5, JAK1, KHDRBS1, POTEKP, FCN3, PXN, ARNT, FAT4, CDC50A, PIAS3,
LUC7L2, ID4, ZNF814, HBE1, TACR3, RRP1B, YWHAZ, TJP1, CASK, ADCY7, PRAMEF12, TATDN2, PRKDC, AP2B1, PRRC2C, SRF, PFDN2, BCLAF1, CBL, HLA-C, DLX6, GNL2, CCT6A, PRCC, EPS8L2,
TRAPPC10, SYPL1, MRC2, LTBP1, OTUD4, ACTR2, PPP1R13L, FAM168B, MUC16, ANKS1B, MAPK1IP1L, UFM1, ABCF2, HTATSF1, CCT8, POLR1C, RUNX3, EFCAB14, TMED10, SERTAD2, DLX5, IL3, ADAM20, ERMP1, AKAP11,
WNK1, MFGE8, RARG, ZNF638, DCTD, LGALS13, PARVA, TARS1, TET3, GABBR2, PZP, MACROH2A2, RHOA, KCNE2, SERPINE1, BRD7, PORCN, CASS4, TM9SF2, MAP3K9, MCL1, ULBP1, IGSF3, FNBP4, ECPAS,
FUS, ATP1A1, GPR87, FGD1, CALCRL, PSMD5, TMEM109, APOL6, AFF1, INPPL1, ZIM2, TCP1, DUOX1, TTC3, DOCK9, GLI3, PABPC1, CERS2, HSD17B1, ITPR3, C6orf62, CCT5, GPR15, ADNP, ERBIN,
DOCK10, ALDH18A1, BAZ1A, TRIP12, PRRC2B, PAICS, EYA2, EMP1, CCND3, HNRNPA2B1, CDC5L, PODXL, TRPV4, NBR1, PROP1, PRKACA, RABEP1, COL11A2, WNT5B, FXYD3, PAPPA, IL23A, SOX10, NEDD9, OTUB2,
BICD2, LTBP2, UBE2Q1, FHOD3, TNNI3, ELK1, SLC6A9, SREBF2, CHERP, CYP3A43, ARL4C, IFI16, BAHD1, CAV1, EP400, RNF146, MSH6, ARHGEF15, HNRNPC, CHST3, SF3A1, SEC63, TOR1AIP1, SUPT20H, DOCK6,
CPSF7, KANSL3, GYG2, KDM3B, SLC43A3, DKC1, CSNK2A1, DEK, PTPRJ, HERC2P3, IL2, GPR68, MUC5B, VAMP7, PCSK6, BGN, TCP11L1, MBD2, CDKN1A, FBXL5, LRRC59, BACE1, DNAJC2, SCEL, SMCHD1

Gene set: BRD-A78085235
